# CPC006 SW620 6H-dl-pdmp-64.0

Organism: Homo sapiens
Source: Enrichr library LINCS L1000 Chem Pert
Set type: genes differentially expressed after treatment with a drug or compound
Resource: https://clue.io/

Up-regulated or higher (59):
- ABAT (4-aminobutyrate aminotransferase)
- ACSL5 (acyl-CoA synthetase long chain family member 5)
- ADCY9 (adenylate cyclase 9)
- ADH5 (alcohol dehydrogenase 5 (class III), chi polypeptide)
- ALDH4A1 (aldehyde dehydrogenase 4 family member A1)
- ANXA2P2 (annexin A2 pseudogene 2)
- ASRGL1 (asparaginase and isoaspartyl peptidase 1)
- B9D2 (B9 domain containing 2)
- BATF (basic leucine zipper ATF-like transcription factor)
- BTF3P11 (basic transcription factor 3 pseudogene 11)
- C5 (complement C5)
- CACYBP (calcyclin binding protein)
- CASP4 (caspase 4)
- CASP6 (caspase 6)
- CCL25 (C-C motif chemokine ligand 25)
- CDC14A (cell division cycle 14A)
- CDH3 (cadherin 3)
- CDHR1 (cadherin related family member 1)
- CFH (complement factor H)
- CHRDL1 (chordin like 1)
- CTF1 (cardiotrophin 1)
- CYP2W1 (cytochrome P450 family 2 subfamily W member 1)
- CYSLTR2 (cysteinyl leukotriene receptor 2)
- DCAF10 (DDB1 and CUL4 associated factor 10)
- DSG2 (desmoglein 2)
- EDA (ectodysplasin A)
- EP400 (E1A binding protein p400)
- ERLIN1 (ER lipid raft associated 1)
- FRMPD1 (FERM and PDZ domain containing 1)
- GNB5 (G protein subunit beta 5)
- GRID2 (glutamate ionotropic receptor delta type subunit 2)
- HAX1 (HCLS1 associated protein X-1)
- HBB (hemoglobin subunit beta)
- HFE (homeostatic iron regulator)
- HNF4G (hepatocyte nuclear factor 4 gamma)
- HNRNPA3 (heterogeneous nuclear ribonucleoprotein A3)
- HSD17B11 (hydroxysteroid 17-beta dehydrogenase 11)
- ID4 (inhibitor of DNA binding 4)
- IGKC (immunoglobulin kappa constant)
- IL22RA1 (interleukin 22 receptor subunit alpha 1)
- IRS4 (insulin receptor substrate 4)
- ITGB1 (integrin subunit beta 1)
- ITGB5 (integrin subunit beta 5)
- ITGB6 (integrin subunit beta 6)
- ITIH4 (inter-alpha-trypsin inhibitor heavy chain 4)
- JUN (Jun proto-oncogene, AP-1 transcription factor subunit)
- MFNG (MFNG O-fucosylpeptide 3-beta-N-acetylglucosaminyltransferase)
- NCKAP1 (NCK associated protein 1)
- NPM1 (nucleophosmin 1)
- OR10J1 (olfactory receptor family 10 subfamily J member 1)
- PPFIBP1 (PPFIB scaffold protein 1)
- PTK2B (protein tyrosine kinase 2 beta)
- PTPN22 (protein tyrosine phosphatase non-receptor type 22)
- SH3BP5 (SH3 domain binding protein 5)
- SMC1A (structural maintenance of chromosomes 1A)
- ST8SIA3 (ST8 alpha-N-acetyl-neuraminide alpha-2,8-sialyltransferase 3)
- TCF12 (transcription factor 12)
- TCF3 (transcription factor 3)
- ZNF329 (zinc finger protein 329)

Down-regulated or lower (25):
ASGR2, RARB, NOP14-AS1, ARHGEF6, MCOLN1, DFFB, PSME2, CGREF1, FUT1, CDC6, KDM4A, GAP43, RETREG2, TEAD3, APOF, BAD, CTSD, GABBR1, GHRHR, GALE, DENR, MELK, ARHGAP19, CD320, CAPRIN1
